Gene set: CPC013 MCF7 24H-BRD-K05323277-10.0
Species: Homo sapiens
Database: Enrichr library LINCS L1000 Chem Pert
Set type: genes differentially expressed after treatment with a drug or compound
Resource: https://clue.io/

Up-regulated or higher (33):
- ODR4 (odr-4 GPCR localization factor homolog)
- KCNK1 (potassium two pore domain channel subfamily K member 1)
- COPS7B (COP9 signalosome subunit 7B)
- APOE (apolipoprotein E)
- CCND2 (cyclin D2)
- CTDSPL (CTD small phosphatase like)
- HBS1L (HBS1 like translational GTPase)
- IL6ST (interleukin 6 cytokine family signal transducer)
- EI24 (EI24 autophagy associated transmembrane protein)
- EXTL2 (exostosin like glycosyltransferase 2)
- HTR3A (5-hydroxytryptamine receptor 3A)
- BCLAF1 (BCL2 associated transcription factor 1)
- MTCL2 (microtubule crosslinking factor 2)
- PTGES (prostaglandin E synthase)
- ANKRA2 (ankyrin repeat family A member 2)
- ABI2 (abl interactor 2)
- LST1 (leukocyte specific transcript 1)
- SRSF11 (serine and arginine rich splicing factor 11)
- FERMT1 (FERM domain containing kindlin 1)
- FDFT1 (farnesyl-diphosphate farnesyltransferase 1)
- CDK17 (cyclin dependent kinase 17)
- ZNF443 (zinc finger protein 443)
- PLEKHM1 (pleckstrin homology and RUN domain containing M1)
- P4HA2 (prolyl 4-hydroxylase subunit alpha 2)
- CARS2 (cysteinyl-tRNA synthetase 2, mitochondrial)
- OGFOD1 (2-oxoglutarate and iron dependent oxygenase domain containing 1)
- PNP (purine nucleoside phosphorylase)
- WASHC3 (WASH complex subunit 3)
- DNAJC7 (DnaJ heat shock protein family (Hsp40) member C7)
- BNIP2 (BCL2 interacting protein 2)
- AOX1 (aldehyde oxidase 1)
- PRSS23 (serine protease 23)
- COPS8 (COP9 signalosome subunit 8)

Down-regulated or lower (42):
CAPN3 JPT2 ANKRD2 GRIN1 PGGHG CCDC15 RPS6 CEP135 CDK4 ANK1 DECR1 ITGB5 PIP4K2B FN1 TOPBP1 KIF14 YRDC TMEM267 ZNF132 COA1 BCL10 CES3 ALDH3B1 LSR IRF5
AMIGO2 COMT NR2E1 NR2C2 DUSP3 EHMT1 SYNE2 ACTB MTCL1 FOLH1 MYL9 IL17RC LAGE3 LBR DHX9 STAT5B CCL5
